Set: 0179445-0000-3733
Species: Homo sapiens
Database: Harmonizome dataset CMAP Signatures of Differentially Expressed Genes for Small Molecules
Set type: small molecule perturbation
Association: gene-small molecule associations by differential expression of gene following small molecule perturbation
Measurement: gene expression by microarray

Increased expression (100):
- ABL2 (ABL proto-oncogene 2, non-receptor tyrosine kinase)
- AMACR (alpha-methylacyl-CoA racemase)
- ANKRD55 (ankyrin repeat domain 55)
- ANTXR1 (ANTXR cell adhesion molecule 1)
- ARC (activity regulated cytoskeleton associated protein)
- ASPH (aspartate beta-hydroxylase)
- ASPHD1 (aspartate beta-hydroxylase domain containing 1)
- BMP4 (bone morphogenetic protein 4)
- BMP7 (bone morphogenetic protein 7)
- CCDC88C (coiled-coil and HOOK domain protein 88C)
- CCNP (cyclin P)
- CD5 (CD5 molecule)
- CD52 (CD52 molecule)
- CD86 (CD86 molecule)
- CHI3L2 (chitinase 3 like 2)
- CNGB3 (cyclic nucleotide gated channel subunit beta 3)
- COBLL1 (cordon-bleu WH2 repeat protein like 1)
- CTSS (cathepsin S)
- CYP1B1 (cytochrome P450 family 1 subfamily B member 1)
- DCLK2 (doublecortin like kinase 2)
- DDIT4 (DNA damage inducible transcript 4)
- DHRS9 (dehydrogenase/reductase 9)
- DIDO1 (death inducer-obliterator 1)
- DNAH17 (dynein axonemal heavy chain 17)
- DTX3 (deltex E3 ubiquitin ligase 3)
- EDRF1 (erythroid differentiation regulatory factor 1)
- EFNB3 (ephrin B3)
- EGR1 (early growth response 1)
- ELK4 (ETS transcription factor ELK4)
- ESR1 (estrogen receptor 1)
- EZR (ezrin)
- FAM76A (family with sequence similarity 76 member A)
- FBN2 (fibrillin 2)
- FOXN3 (forkhead box N3)
- FRY (FRY microtubule binding protein)
- GIT2 (GIT ArfGAP 2)
- GLP1R (glucagon like peptide 1 receptor)
- GPR107 (G protein-coupled receptor 107)
- GPR15 (G protein-coupled receptor 15)
- GTF3C2 (general transcription factor IIIC subunit 2)
- HNRNPD (heterogeneous nuclear ribonucleoprotein D)
- IGFBP7 (insulin like growth factor binding protein 7)
- ISG20L2 (interferon stimulated exonuclease gene 20 like 2)
- JADE2 (jade family PHD finger 2)
- KAT6A (lysine acetyltransferase 6A)
- KCNAB1 (potassium voltage-gated channel subfamily A regulatory beta subunit 1)
- KCNJ3 (potassium inwardly rectifying channel subfamily J member 3)
- KLHL20 (kelch like family member 20)
- LDHC (lactate dehydrogenase C)
- LRAT (lecithin retinol acyltransferase)
- LSS (lanosterol synthase)
- MAP2K7 (mitogen-activated protein kinase kinase 7)
- MAP3K9 (mitogen-activated protein kinase kinase kinase 9)
- MEF2D (myocyte enhancer factor 2D)
- MMRN2 (multimerin 2)
- MVD (mevalonate diphosphate decarboxylase)
- N4BP2L2-IT2 (N4BPL2 intronic transcript 2)
- NECTIN1 (nectin cell adhesion molecule 1)
- NSD3 (nuclear receptor binding SET domain protein 3)
- ONECUT2 (one cut homeobox 2)
- PDGFA (platelet derived growth factor subunit A)
- PHTF2 (putative homeodomain transcription factor 2)
- PLEKHM1 (pleckstrin homology and RUN domain containing M1)
- PRDM2 (PR/SET domain 2)
- PRKCE (protein kinase C epsilon)
- PTGS2 (prostaglandin-endoperoxide synthase 2)
- RAB6B (RAB6B, member RAS oncogene family)
- RBM14 (RNA binding motif protein 14)
- RBM34 (RNA binding motif protein 34)
- RGS12 (regulator of G protein signaling 12)
- RHOBTB3 (Rho related BTB domain containing 3)
- ROR1 (ROR family WNT receptor 1)
- RPH3A (rabphilin 3A)
- RPS4Y1 (ribosomal protein S4 Y-linked 1)
- RUNX1 (RUNX family transcription factor 1)
- S100A5 (S100 calcium binding protein A5)
- SCD (stearoyl-CoA desaturase)
- SEMA6D (semaphorin 6D)
- SENP6 (SUMO specific peptidase 6)
- SETDB1 (SET domain bifurcated histone lysine methyltransferase 1)
- SIGLEC8 (sialic acid binding Ig like lectin 8)
- SIRPA (signal regulatory protein alpha)
- SLC11A1 (solute carrier family 11 member 1)
- SLC2A1 (solute carrier family 2 member 1)
- SLC35F5 (solute carrier family 35 member F5)
- SLC6A13 (solute carrier family 6 member 13)
- SLC6A6 (solute carrier family 6 member 6)
- SNTB1 (syntrophin beta 1)
- SPRR1A (small proline rich protein 1A)
- SRCAP (Snf2 related CREBBP activator protein)
- TACC1 (transforming acidic coiled-coil containing protein 1)
- TGM2 (transglutaminase 2)
- TGM4 (transglutaminase 4)
- TMPRSS15 (transmembrane serine protease 15)
- TNPO2 (transportin 2)
- TSC2 (TSC complex subunit 2)
- TUBA3C (tubulin alpha 3c)
- VCL (vinculin)
- ZC3H13 (zinc finger CCCH-type containing 13)
- ZZEF1 (zinc finger ZZ-type and EF-hand domain containing 1)

Decreased expression (100):
ST6GALNAC5, RPP25, KRCC1, TRAPPC12, RNF122, TNS2, POLA2, SMPD2, MUS81, H1-3, EEF2KMT, MCMBP, B3GNT3, SYNE3, RGP1, DOLK, PAN2, PAGR1, PYCR3, PPP1R10, PTPN9, RBM15B, TRMT1L, PLEKHB1, KRT4,
LINC00339, ZNF76, DUS2, DPF3, PAK3, QTRT1, FAAP24, SMUG1, EFNA3, DENND4B, HOXB13, ASPSCR1, CSTF3, ANKH, CYREN, C5, MKS1, CFAP44, MYOZ3, DIXDC1, DEPTOR, NAA80, NDE1, TRMT2A, ANKRA2,
NEMP1, BAHCC1, DEXI, SLC2A10, CASP8AP2, GFPT2, COBL, ZNF189, HSD17B2, EHHADH, PCYOX1L, GTPBP2, PLXNA2, DIO3, FAM86B1, GTF2H4, FAM86C1P, SAYSD1, SH3TC2, SMARCAL1, ATF7IP2, CBX8, USP20, VASH2, COG4,
SH3TC1, OR7E156P, MUTYH, BRCA1, ERN2, GALK1, AP4M1, DENND4A, HDAC4, SLC4A3, JMJD4, OLFML2A, P3H4, RHPN1-AS1, PTK6, TENM4, H1-0, INTS6, PIGZ, ARHGAP22, TAF15, PRR3, E2F8, GINS1, MAVS
